# proscillaridin-4404

Organism: Homo sapiens
Source: Harmonizome dataset CMAP Signatures of Differentially Expressed Genes for Small Molecules
Set type: small molecule perturbation
Association: gene-small molecule associations by differential expression of gene following small molecule perturbation
Measurement: gene expression by microarray

Increased expression (98):
SPRY4 UBE2H NR4A3 RUNX1T1 MAFF JUN OVOL1 TCF25 RASSF1 DUSP1 PPP1R15A TPP1 DMWD DLX2 KLHL24 HIC2 BCL6 PPP4R3A RGS16 EFNA1 EDN1 NFAT5 DDIT3 KLF10 SKIL
CDK19 IP6K2 YTHDC1 H4C5 CLK4 PNRC1 H4C3 CNOT4 ZMYM5 N4BP2L2 TNFRSF10B ADM NR3C1 NEAT1 VCL FLCN SRSF5 CDKN2AIP TXNIP IRS2 MCL1 HBP1 RSRC2 KLF6 SLC19A2
ZNF654 CYP1A1 PDP1 ATF7IP FOS CCN2 HCFC2 EIF1 STX3 DUSP4 CLDN1 RBM5 NR4A1 H1-6 ZNF335 EGR2 GEM NR4A2 SERTAD3 ZBTB43 EGR1 YRDC LINS1 SCUBE3 KHDRBS1
EPHA2 MCM3AP CCNL1 ZBTB40 HOXC13 AVPI1 AMOTL2 MXD1 EED ATF3 ZEB1 KLHL20 IL6 CCN1 CLK1 RLF PLEKHM1 AFF4 IL11 MAFG MED6 ZMYM2 IER2

Decreased expression (99):
FAM86C1P CABYR DNAAF2 RPUSD2 SCAI RNASEL FADD TXNRD3 PALB2 EEF2KMT KRCC1 FAM86B1 GEMIN6 TRAPPC11 TNFRSF21 RIGI HSPA1L ADAT1 SACS TRMT1L ZNF239 LOC730101 ARMCX1 PAGR1 ETAA1
ABHD10 PCF11 RAPGEFL1 BMP4 PPM1F ASB13 SLC1A5 ZBTB24 THAP7 MKKS S100PBP MRPL58 ZNF696 ZNF23 ORC3 XBP1 HIRIP3 PPP1R3D CDKN2C TSEN2 RPP40 ECHDC3 JRKL THNSL1 CHAC1
PRMT7 IFIT1 ZNF248 AMIGO2 DET1 ANKRD46 SLC37A4 SLC25A28 WDR25 ZFP69B PLCB3 ZSCAN31 MKS1 CBR3 ERMAP ASTN2 MTNAP1 EIF2B3 SPC25 SCO2 ZNF623 DNAJC17 C2orf68 GEMIN4 ZKSCAN3
OXSM GPR19 ITPKB RUFY2 FANCF DEAF1 WDR3 SLC33A1 PAAF1 TFB1M ST3GAL5 RDH14 HPS6 RSAD1 PRR3 ZBED8 LOC100287590 IRF6 PRR15L TRIM45 RHOBTB1 TRIM16 ZSCAN9 KIZ
